Set: GSE211224 2 V 1 DONEPEZIL MOUSE
Species: Mus musculus
Database: Enrichr library RummaGEO DrugPerturbations 2025
Study: GSE211224
Set type: genes differentially expressed after treatment with a drug or compound
Resource: https://rummageo.com/

Up-regulated or higher (21):
Ccdc25, Lrrc69, Rtl1, Csnk2b, Vwde, Tgm1, Gbx2, Cysrt1, Tifa, Igfn1, Relb, Slc34a1, Jpt1, Nlrp3, Sox3, Ccng1, Arpc4, Ca6, Clec4e, Lrg1, Nfkb2

Down-regulated or lower (17):
Khdrbs1, Sptssa, Dpysl5, Sstr1, Krt10, Mylk, Bicral, Cox7b2, Magi2, Dyrk2, Syde2, Cyria, Gsn, Ivd, Ero1b, Pheta1, Stox1
